Organism: Homo sapiens
Source: Enrichr library RNAseq Automatic GEO Signatures Human
Set type: genes differentially expressed between conditions of a GEO RNA-seq study

Up-regulated or higher (250):
NNAT RASSF2 CDC14B SEPTIN4 GPAM F2R S100B CERS6 AKR1C3 CD302 NHLRC3 ANGPTL4 TSPAN3 SSH2 ARHGEF3 ACSL1 LYNX1 RXRA ABAT PLPP3 CSF1 DEPTOR SLIT3 CEBPA MME
PCDH18 LURAP1L ZEB1 ZNF436 PLTP FAT4 COL15A1 DCN LRRK2 NID1 F2RL2 MFAP4 INHBB KLF13 IL11RA ERRFI1 ECM2 FABP5 CDON TP53INP1 MT-ND2 PDGFD DGAT2 C1R FBLN2
EHBP1 MBP CIDEC ASAP3 PLXNA4 HIPK2 ADH1B PDK4 HADH TMEM50B PLIN4 TACC1 SVEP1 SIM1 CTDSPL OSR1 SULF2 ADAMTS5 LRRN4CL ADD3 FAM20A SNED1 DAAM2 GPC6 CTSK
SVIL CFD CTSF CLU CST3 PRKAR2B SH3D19 GPSM2 TRIM22 SPATA6 AGTR1 MSMO1 OSR2 IGF2 BCL6 DUSP10 NEO1 IRS2 MYCBP2 ROR1 LTBP4 ITPKC OMD FABP4 GPD1L
ZFP36L2 ANKDD1A TP53I11 GPR153 ANKRD33B WASF3 TSC22D3 CHI3L2 EPHB6 GPNMB MGP GAS7 FAM110B SYNE2 LMO3 PTPRG COL18A1 ZBTB20 MITF BTN3A2 TMT1A AKR1C2 FCGRT TSC22D1 CREG1
APOE G0S2 HMGCS1 IGFBP5 AOX1 LRIG3 DCUN1D3 RUNX1T1 NFIA PRICKLE2 LPL ANGPTL2 ANGPTL1 AKR1C1 ADIPOQ C3 SESN1 MAMDC2 ZNF106 TMEM140 MT-ND4L PODN TRNP1 GASK1B EPS8
SERPINF1 VIT ABCA6 FOXO3 SIX2 APOL3 MTURN ALDH3A2 NPTXR SAMHD1 SORT1 FADS1 THRSP MARCKSL1 ECHDC1 NIPAL2 MT-ND3 TUB ARRB1 LAMB1 SPIN3 RETREG1 TNFRSF21 CHST2 CPM
PHYH MFAP5 MMD PIK3R1 MTND2P28 FZD4 SLC1A3 PTGER3 OGN ADCY3 KLF15 APOD CD36 RGMA PPP2R5A PTGDS EBF1 PPARG FOXO1 SRPX SPATA18 FBN2 ZBTB16 ALDH6A1 TMEM170B
SESN3 NAV2 REV3L TIMP4 ACSS1 KCND3 CYB5A CAMK2N1 WLS SPON2 MT-CO2 PNMA2 PLSCR4 RNF125 MAST4 IGF1 GPX3 LAMA2 SGCD CMTM3 CRYBG1 TBC1D16 ABCA8 PRUNE2 HSPA4L
CCDC69 FKBP5 PMP22 MYO1D SCD NUDT16 CHRDL1 YPEL2 SERPING1 GLUL RBP4 GNG2 BTG2 MRO C5 BTN3A3 TGFBR3 TGFBR2 PARD3B ASPA CELF2 CYTH3 SETBP1 SIX1 SMARCD2

Down-regulated or lower (250):
PENK, SLC2A1, HAPLN1, CA12, CFL1, IFT81, ACSL4, SULF1, CPA4, IL6, ANLN, BDKRB1, AURKA, PLOD2, SYNJ2, B4GALT1, MYOCD, UGCG, ID1, ERCC2, TPBG, JPT1, PIMREG, QPCT, ACTB,
IL11, MKI67, CXCL2, SYNC, ALDH1B1, NQO1, NTM, SGK1, CXCL6, KIF23, FZD7, CSF3, DCBLD1, NPTN, PAMR1, HHIP, ARNT2, PRC1, GOT2, LRP12, ST3GAL1, TPI1, FOXP1, CFB, MYBL2,
CXCL1, ADCY7, ICAM1, ADAMTS6, TMEM132A, LIF, MRC2, SV2A, PRR11, TNFRSF11B, TPM3, SLC16A4, STK38L, BAMBI, BNIP3, DPYSL3, GALNT1, PVR, TUFT1, SNX25, LRRC15, GATA6, IER3, YWHAH, NIPA1,
CCN1, TPM1, PFKP, COTL1, CHSY1, SERTAD2, RFLNB, ARPC1B, ZNF281, HAS1, BASP1, BDKRB2, MASP1, RGS4, BUB1B, CCNB2, OPCML, EXT1, LXN, IL1B, MICAL2, PCDH10, NFKBIZ, BAIAP2L1, SEMA7A,
MALL, TGFB1I1, TFRC, CDC20, ATP8B1, DEPDC1, MMP1, EZR, PGK1, CTNNAL1, CD55, TBC1D1, SACK1G, PLAUR, ID3, CTSZ, CKAP2L, MYH10, IGFBP6, PDIA4, ID2, TSPAN2, JPT2, BRIP1, PDE4B,
GBP1, DOCK10, KRT81, NR4A1, CHMP1B, DRAM1, PCSK7, TNFAIP6, RELN, IL32, CDH2, ALCAM, BEX1, DLGAP5, RCAN1, TUBA1C, SPOCD1, EPHA5, GALNT3, CAP1, HAS2, VASP, TINAGL1, ACTC1, FLNC,
CKAP4, PTGIS, PTGS2, ADAM19, CXCL8, SLC39A10, CTPS1, CCNB1, P4HA3, AXL, ITGB3, SNAI1, CSRNP1, DHRS3, LCTL, CAP2, GSDME, TFPI2, PKM, P3H2, CAPZB, LPXN, BST1, PDLIM7, GPRC5B,
HSPB7, BDNF, JMJD6, IFI30, IL7R, MFAP3L, RARRES1, PTTG1, SPAG5, CDK7, SRSF2, SERAC1, CXCL3, TNFRSF10D, SERPINE1, TRPC4, ADAMTSL1, WDR1, PPP1R13L, FILIP1L, CRISPLD2, ACAN, CRABP2, SLC39A14, P4HA1,
ATP2A2, KRT7, TPX2, ITPRIP, MEGF6, STXBP2, SLC38A5, CENPF, OCIAD2, CHRM2, PDIA3, GCH1, LOXL3, SEL1L3, PTPRQ, KRT18, KIF20A, SH2D4A, HEG1, NTN4, TGFBI, QSOX1, NFKB2, APCDD1L, MAP2K3,
SLC7A5, KIF11, TENM2, SPHK1, KIF18A, VASN, ZC3H12A, POSTN, CSRP1, HYI, SERPINB2, CARD11, NCEH1, BGN, NEFM, TK1, EPHA2, GPRC5A, ARHGAP11A, GLIPR1, TM4SF1, FGF1, AMIGO2, KIFC3, DACT1

Set: Sgbs Marine Oxohexadecenoic Acids GSE115827 3
Study: GSE115827
